Telatinib
Homo sapiens, Enrichr library LINCS L1000 Chem Pert Consensus Sigs

Set type: genes differentially expressed after treatment with a drug or compound
Resource: https://maayanlab.cloud/sigcom-lincs/#/Download

Up-regulated or higher (247):
ABCC5, ACAT2, ADGRE5, ADSL, AHCY, AICDA, AK5, AKR7A2, ALB, ALDH1A2, ALDH1A3, AMPH, ANXA1, ANXA10, APOBEC3B, AQP3, ARG2, ARHGAP32, ARMCX2, ARNT2, ASNS, BACE2, BASP1, BCL11A, BEX1,
BTG3, BUB1, CCDC86, CCND2, CD40, CD55, CD74, CDC20, CDC25B, CDC7, CDCA4, CDKN2A, CEBPB, CEMIP, CFI, CHAC1, CHEK2, CHL1, CHMP4A, CIAO3, CITED1, CLC, CLDN10, CLGN, CNN2,
COL5A2, CRABP2, CSTA, CXADR, CXCL12, CXCL5, CXCL8, CYB5R2, DCK, DDX21, DIPK1A, DLK1, DNAJA3, DOCK9, DOK5, DUOX2, DUSP6, DYNC1I1, ELANE, EMP2, EMX2, EPS8, ERLIN2, ESR1, EXOSC8,
FA2H, FANCI, FGFR2, FGR, FLG, FPR1, FST, FZD10, FZD7, GAD1, GBE1, GJA1, GNAS, GNG11, GPC4, GSTM3, GSTT2, HAL, HAT1, HLA-B, HLA-DOB, HLA-DRA, HLA-DRB1, HLF, HMGA1,
HNMT, HOXD1, HPF1, IARS2, IDE, IDO1, IFITM3, IGFBP1, IGFBP2, INHBB, IPO13, IRAK3, ITPKB, KCNJ2, KIF20A, KIF4A, KLK10, KRT15, KRT5, KRT6B, LCP1, LEF1, LMO2, LOX, LOXL2,
LSM5, LSM8, MAL, MAMLD1, MDK, MEFV, MMD, MMP11, MNDA, MRPL20, MRPL39, MRPS16, MRPS33, MUC1, MUC16, MUC5AC, MXRA5, NAV3, NDN, NELL2, NINJ2, NME1, NMU, NOP14, NPM3,
NPTX2, NRGN, NRN1, NRXN3, NTS, NUP85, OLFM4, OPHN1, OXTR, PCCA, PDGFRA, PDLIM4, PDZRN3, PF4, PFDN5, PI3, PLAT, PLPPR4, PLS3, PLSCR1, PNMA8A, PNOC, POLR2G, POLR2L, PPBP,
PPIF, PPL, PRAME, PRKD3, PRRG1, PSAT1, PTX3, QPCT, RAB11FIP2, RAN, RBX1, RCN1, RCN2, RGS4, RIPOR2, RPP40, RREB1, RUBCNL, S100A12, S100A2, S100A7, S100A8, S100A9, SCD5, SCGB1D2,
SCGB2A1, SCUBE2, SDC1, SDC2, SEC61G, SEH1L, SELENOP, SELL, SERPINA1, SERPINA6, SERPINB1, SERPINB5, SERPINI1, SFN, SLC25A15, SLC6A14, SLC7A1, SLIRP, SMARCA1, SNAI2, SNCA, SNRPD1, SNRPG, SPINK5, STC1,
STXBP6, TFAP2C, TFPI2, TIMM10, TIMM8B, TIMM9, TM4SF4, TREM1, TRIM29, TSPAN4, TST, TUBA4A, TYRP1, UBR7, UCP2, URB1, USP7, VSNL1, ZNF239, ZNF395, ZNF552, ZNF586

Down-regulated or lower (247):
DAPK1, TMEM176A, PRSS8, PLN, ITM2A, CREB1, ITPR1, SLC3A1, JAK1, MYLK, RABAC1, RIN2, TOX3, FSTL3, SIRPA, PRPF4, SLC6A8, AKR1B1, CAV1, PPP1R3C, LGALS1, GNA11, TGOLN2, CYFIP2, GDE1,
SPIN1, CRYAB, CCN2, TTC39A, SFRP4, SOD2, NFATC3, FOSB, COL14A1, NPIPB3, LBH, ELN, TMEM176B, THAP11, AMACR, LAMP1, NR3C1, APOD, AK1, NDRG1, CLDN3, TNFSF10, INPP4B, THBS4, HMGCS1,
EGR1, RNF128, ABCG1, PGAM1, PLCB4, LTBP4, MGP, OPN3, PTGER4, PIP, SH3BGRL, GP1BB, ERG, NUPR1, GPX3, ZBTB18, DST, ACSF2, TCF4, AOC1, KANK2, UGCG, PDGFRB, PLA2G2A, HMOX1,
DSTN, BSG, CDHR5, KCTD12, KLF6, DHRS7, AEBP1, GPNMB, RNASET2, SORL1, WDR47, EMP3, FRZB, RRAS, DES, SERINC1, VAT1, IRF8, CD44, ICAM1, MYH11, TJP2, B4GALT3, TAGLN, SERPINF1,
PRKAG2, DYNC1LI2, COXFA4L2, MICAL1, TSPAN1, CXCL13, LPAR6, PRB1, SOD3, GRAMD4, GPX2, SCGB1A1, TGM2, CCN1, DUSP10, PLVAP, RBM47, CANT1, C1QA, FXYD2, NKG7, ZNF91, EXPH5, KLHL24, MGLL,
PLK2, SOBP, JUNB, CD70, SPAG1, TGFBR2, FXYD1, RDH11, PRB4, LAP3, DIXDC1, ADRB2, OPTN, CYCS, SYNPO, GOLPH3, GNPTAB, LCN1, GPER1, CKB, MXI1, KDM3A, YME1L1, PHACTR2, COQ8A,
GATA2, PKP2, INSM1, CAPG, SPOCK2, FMO2, CIZ1, COL15A1, PRKCB, TACC2, ID4, HOMER3, ARF1, IGF2BP3, ACTG2, NR4A2, LPCAT1, IL3RA, FGL2, SPEN, SLC35D1, E2F2, HSPA6, ERC1, TNXB,
RGS5, CTSD, DPYSL2, FGD6, DHRS2, SIK1, GSN, TNNC1, SDCBP, HSPB8, TNS1, BSPRY, EDEM1, MXRA7, RUNX3, PTHLH, BAHCC1, KIF5B, NSMAF, NR2F2, SVIL, CAV2, MFAP4, PRELP, ZKSCAN1,
SQLE, GUCY1A1, LTBP2, MEIS1, HEATR1, RAB32, CDK18, RHOB, GUCA2A, ITGA8, HMGCS2, CLIC3, RAB2A, PNMA2, ZNF205, GEM, COL4A2, BTG2, IL32, SLC31A2, BMP2, NDRG4, VAV3, ZMAT3, TRIP10,
C1QB, EPAS1, MEIS2, KMO, HIP1, CAPN2, CDIPT, RELB, AGR2, NETO2, FBLN1, CYTL1, ALOX5AP, MAOB, EFEMP1, ACSL1, AKR1C2, FILIP1L, METRN, SMAD7, HSPA4L, ERMP1
